Cyclosporin A_HT-29
Homo sapiens, Harmonizome dataset Tahoe Therapeutics Tahoe 100M Perturbation Atlas

Cyclosporin A perturbation in HT-29 cell line (Tahoe Therapeutics)

Set type: drug perturbation
Association: gene-drug perturbation associations by differential expression of gene following drug perturbation
Measurement: gene expression by RNA-seq

Increased expression (100):
TXNRD1, HSP90B1, RAD21, EXT1, EEF2, SPTBN1, FBXO32, OGA, ADARB1, HSPA5, HNRNPA2B1, MYH9, PPP1R15A, MBNL2, PLEC, HYOU1, SLC7A11, KMT2C, KRT8, HUWE1, PABPC1, UBR5, CSNK1A1, LOC112694756, DSCAM,
HNRNPA1, ARHGEF12, BRD2, DNAJC3, GCLC, YBX1, KDM6A, SUCO, ERRFI1, PELI1, NFKBIZ, PDZD8, VEGFA, KDM3A, PDIA3, RB1CC1, HSP90AB1, TSC22D2, TUFT1, SMAD3, UBR4, HSPA8, CTNND1, HELZ, TRA2A,
ANLN, RICTOR, MED15, LMO7, CNOT12, KRT18, ANKRD11, SF3B1, MACF1, ATAD2, USP9X, ITGB1, HERPUD1, SPRED2, WNK1, PGM3, AP2B1, RAD23B, ABTB2, EWSR1, LSM14A, CEMIP2, NUP58, APLP2, FAT1,
CUL3, CALU, HMGB2, AFF1, CANX, PDIA4, NUMA1, RND3, RBM39, MAP3K2, FHIP1A, EEF1A1, RAB1A, TOP1, SLMAP, TMED2, FLNA, RPLP0, HNRNPL, WAC, ADAM17, PPP6R3, GFPT1, PRRC2C, HOXB9

Decreased expression (100):
MYH14, GMDS, LOC102724023, SLC12A2, FTH1, FRY, CD55, TPT1, TMSB10, PTMA, SCD, ATP1B1, ZBTB20, ITPKC, CYP3A5, MAML3, PTPRK, PDE4D, CCSER1, DGKH, DIAPH2, RPS6, SERPINA1, NAALADL2, KLF3,
LYZ, ZMYND8, SAMD12, GCNT3, BAIAP2L1, SNTB1, ANXA2, KRT20, WASF2, LAMA4, B4GALT5, EIF4G3, TMC5, S100A6, PITPNC1, FTL, ID1, TMEM123, RNF213, EXOC4, PCED1B, SLC45A4, PATJ, POF1B, MUC5AC,
ABCC3, CA12, ETV6, MAML2, ACACA, GNGT1, KLK10, GCC2, MUC13, MMP7, FOSB, PPARD, SOX4, KLF10, KRT19, FOXP1, CEACAM1, PGK1, PRKN, JUP, JUN, MECOM, CFTR, ATRX, ITGA1,
GNPDA1, POTEF, PLOD2, LPP, TCF12, PKM, ST3GAL1, CTNNA1, NPC1, AHNAK, RRBP1, CCDC91, TRAPPC9, WNT2B, BPTF, PRELID2, USP54, ARHGEF38, EGR1, AGR2, SKAP1, SLC38A1, CUX1, GPX2, TRPS1
